# Docetaxel (Trihydrate)_AN3 CA

Organism: Homo sapiens
Source: Harmonizome dataset Tahoe Therapeutics Tahoe 100M Perturbation Atlas
Set type: drug perturbation
Association: gene-drug perturbation associations by differential expression of gene following drug perturbation
Measurement: gene expression by RNA-seq

Docetaxel (Trihydrate) perturbation in AN3 CA cell line (Tahoe Therapeutics)

Increased expression (100):
- NPM1 (nucleophosmin 1)
- TMSB4X (thymosin beta 4 X-linked)
- FGFR1 (fibroblast growth factor receptor 1)
- HNRNPA2B1 (heterogeneous nuclear ribonucleoprotein A2/B1)
- OGA (O-GlcNAcase)
- MACF1 (microtubule actin crosslinking factor 1)
- MKI67 (marker of proliferation Ki-67)
- ARHGAP21 (Rho GTPase activating protein 21)
- ANKRD11 (ankyrin repeat domain 11)
- HMGA2 (high mobility group AT-hook 2)
- CAPRIN1 (cell cycle associated protein 1)
- CTNNA1 (catenin alpha 1)
- CALR (calreticulin)
- RANBP17 (RAN binding protein 17)
- ASPM (assembly factor for spindle microtubules)
- TOP2B (DNA topoisomerase II beta)
- EZH2 (enhancer of zeste 2 polycomb repressive complex 2 subunit)
- SFPQ (splicing factor proline and glutamine rich)
- DOCK3 (dedicator of cytokinesis 3)
- EIF3A (eukaryotic translation initiation factor 3 subunit A)
- MAML3 (mastermind like transcriptional coactivator 3)
- ZFAND3 (zinc finger AN1-type containing 3)
- TRIO (trio Rho guanine nucleotide exchange factor)
- SYNCRIP (synaptotagmin binding cytoplasmic RNA interacting protein)
- MARCHF6 (membrane associated ring-CH-type finger 6)
- EEF1A1 (eukaryotic translation elongation factor 1 alpha 1)
- DYNC1H1 (dynein cytoplasmic 1 heavy chain 1)
- ARL6IP1 (ARL6 interacting reticulophagy regulator 1)
- NBEA (neurobeachin)
- UBE2E1 (ubiquitin conjugating enzyme E2 E1)
- H1-4 (H1.4 linker histone, cluster member)
- ARHGAP26 (Rho GTPase activating protein 26)
- PUM2 (pumilio RNA binding family member 2)
- VPS13B (vacuolar protein sorting 13 homolog B)
- B3GALT1 (beta-1,3-galactosyltransferase 1)
- SIK3 (SIK family kinase 3)
- SOBP (sine oculis binding protein homolog)
- CENPE (centromere protein E)
- NAV1 (neuron navigator 1)
- SMYD3 (SET and MYND domain containing 3)
- ACSL3 (acyl-CoA synthetase long chain family member 3)
- HNRNPU (heterogeneous nuclear ribonucleoprotein U)
- CDK8 (cyclin dependent kinase 8)
- CCSER2 (coiled-coil serine rich protein 2)
- CARD16 (caspase recruitment domain family member 16)
- MYH9 (myosin heavy chain 9)
- YEATS2 (YEATS domain containing 2)
- TJP1 (tight junction protein 1)
- TBL1XR1 (TBL1X/Y related 1)
- FUS (FUS DNA/RNA binding protein)
- NCOR2 (nuclear receptor corepressor 2)
- DST (dystonin)
- SPTBN1 (spectrin beta, non-erythrocytic 1)
- CCNB1 (cyclin B1)
- HSPA8 (heat shock protein family A (Hsp70) member 8)
- DPY19L1 (dpy-19 like C-mannosyltransferase 1)
- MYEF2 (myelin expression factor 2)
- HBP1 (HMG-box transcription factor 1)
- CNN3 (calponin 3)
- CKAP5 (cytoskeleton associated protein 5)
- MAP1B (microtubule associated protein 1B)
- KIAA1549 (KIAA1549)
- ILF3 (interleukin enhancer binding factor 3)
- TFRC (transferrin receptor)
- HNRNPH3 (heterogeneous nuclear ribonucleoprotein H3)
- RALY (RALY heterogeneous nuclear ribonucleoprotein)
- YWHAE (tyrosine 3-monooxygenase/tryptophan 5-monooxygenase activation protein epsilon)
- SP3 (Sp3 transcription factor)
- TOP2A (DNA topoisomerase II alpha)
- CBFB (core-binding factor subunit beta)
- ZC3H14 (zinc finger CCCH-type containing 14)
- PBX3 (PBX homeobox 3)
- SCMH1 (Scm polycomb group protein homolog 1)
- DROSHA (drosha ribonuclease III)
- BRAF (B-Raf proto-oncogene, serine/threonine kinase)
- USP9X (ubiquitin specific peptidase 9 X-linked)
- USP13 (ubiquitin specific peptidase 13)
- TNKS2 (tankyrase 2)
- RUFY1 (RUN and FYVE domain containing 1)
- XRN1 (5'-3' exoribonuclease 1)
- RERE (arginine-glutamic acid dipeptide repeats)
- RPS18 (ribosomal protein S18)
- COA1 (cytochrome c oxidase assembly factor 1)
- DDX3X (DEAD-box helicase 3 X-linked)
- HADHA (hydroxyacyl-CoA dehydrogenase trifunctional multienzyme complex subunit alpha)
- DIP2C (DIP2 acetate--CoA ligase C (putative))
- CDKN3 (cyclin dependent kinase inhibitor 3)
- SMARCC2 (SWI/SNF related BAF chromatin remodeling complex subunit C2)
- HEATR1 (HEAT repeat containing 1)
- BLTP1 (bridge-like lipid transfer protein family member 1)
- TLK2 (tousled like kinase 2)
- ADAM17 (ADAM metallopeptidase domain 17)
- HNRNPAB (heterogeneous nuclear ribonucleoprotein A/B)
- BAZ1A (bromodomain adjacent to zinc finger domain 1A)
- NR6A1 (nuclear receptor subfamily 6 group A member 1)
- THBS1 (thrombospondin 1)
- PRELID2 (PRELI domain containing 2)
- CNTRL (centriolin)
- KIF5B (kinesin family member 5B)
- FAM219A (family with sequence similarity 219 member A)

Decreased expression (100):
- MEST (mesoderm specific transcript)
- VIM (vimentin)
- GAPDH (glyceraldehyde-3-phosphate dehydrogenase)
- RPLP1 (ribosomal protein lateral stalk subunit P1)
- MT2A (metallothionein 2A)
- PABPC1 (poly(A) binding protein cytoplasmic 1)
- SOX4 (SRY-box transcription factor 4)
- LDHA (lactate dehydrogenase A)
- RPS6 (ribosomal protein S6)
- RPS8 (ribosomal protein S8)
- PKM (pyruvate kinase M1/2)
- HSP90AB1 (heat shock protein 90 alpha family class B member 1)
- CADM2 (cell adhesion molecule 2)
- FTL (ferritin light chain)
- HSP90AA1 (heat shock protein 90 alpha family class A member 1)
- IER3 (immediate early response 3)
- RPS23 (ribosomal protein S23)
- ZFP36L1 (ZFP36 like 1 zinc finger CCCH-type)
- DEK (DEK proto-oncogene)
- RPL35A (ribosomal protein L35a)
- HSPD1 (heat shock protein family D (Hsp60) member 1)
- ATP5F1B (ATP synthase F1 subunit beta)
- HSP90B1 (heat shock protein 90 beta family member 1)
- RPS19 (ribosomal protein S19)
- RPL7 (ribosomal protein L7)
- ACTG1 (actin gamma 1)
- ID2 (inhibitor of DNA binding 2)
- EGR1 (early growth response 1)
- RPL34 (ribosomal protein L34)
- HMGA1 (high mobility group AT-hook 1)
- TMSB10 (thymosin beta 10)
- RBPJ (recombination signal binding protein for immunoglobulin kappa J region)
- GBE1 (1,4-alpha-glucan branching enzyme 1)
- RPLP0 (ribosomal protein lateral stalk subunit P0)
- RACK1 (receptor for activated C kinase 1)
- B2M (beta-2-microglobulin)
- KMT2E (lysine methyltransferase 2E (inactive))
- EEF2 (eukaryotic translation elongation factor 2)
- WAC (WW domain containing adaptor with coiled-coil)
- FTH1 (ferritin heavy chain 1)
- VCL (vinculin)
- SLC2A3 (solute carrier family 2 member 3)
- IRF2BP2 (interferon regulatory factor 2 binding protein 2)
- TIMP1 (TIMP metallopeptidase inhibitor 1)
- RPL23 (ribosomal protein L23)
- RPL36 (ribosomal protein L36)
- POTEF (POTE ankyrin domain family member F)
- RPLP2 (ribosomal protein lateral stalk subunit P2)
- NFIB (nuclear factor I B)
- SMC4 (structural maintenance of chromosomes 4)
- SCD (stearoyl-CoA desaturase)
- ENO1 (enolase 1)
- DDIT4 (DNA damage inducible transcript 4)
- RPS13 (ribosomal protein S13)
- RPS29 (ribosomal protein S29)
- BPTF (bromodomain PHD finger transcription factor)
- PPP4R2 (protein phosphatase 4 regulatory subunit 2)
- FNIP1 (folliculin interacting protein 1)
- PRKG1 (protein kinase cGMP-dependent 1)
- SLC25A3 (solute carrier family 25 member 3)
- S100A9 (S100 calcium binding protein A9)
- PDIA3 (protein disulfide isomerase family A member 3)
- RPL18 (ribosomal protein L18)
- PEG10 (paternally expressed 10)
- SEPTIN7 (septin 7)
- HMGB1 (high mobility group box 1)
- RPL11 (ribosomal protein L11)
- RAB7A (RAB7A, member RAS oncogene family)
- KHDRBS1 (KH RNA binding domain containing, signal transduction associated 1)
- ARID4B (AT-rich interaction domain 4B)
- FAM162A (family with sequence similarity 162 member A)
- BRD4 (bromodomain containing 4)
- BCOR (BCL6 corepressor)
- ERC2 (ELKS/RAB6-interacting/CAST family member 2)
- RPL28 (ribosomal protein L28)
- RPL12 (ribosomal protein L12)
- PCBP2 (poly(rC) binding protein 2)
- COX4I1 (cytochrome c oxidase subunit 4I1)
- ERO1A (endoplasmic reticulum oxidoreductase 1 alpha)
- RPS20 (ribosomal protein S20)
- FNDC3B (fibronectin type III domain containing 3B)
- RPL37A (ribosomal protein L37a)
- EIF2AK1 (eukaryotic translation initiation factor 2 alpha kinase 1)
- PHIP (PHIP subunit of CUL4-Ring ligase complex)
- LOC102724023 (glutamine amidotransferase class 1 domain containing 3B)
- OPTN (optineurin)
- RPS5 (ribosomal protein S5)
- RPL5 (ribosomal protein L5)
- EZR (ezrin)
- GPC6 (glypican 6)
- VEGFA (vascular endothelial growth factor A)
- TAPBP (TAP binding protein)
- COL5A2 (collagen type V alpha 2 chain)
- CENPF (centromere protein F)
- MAP1LC3B (microtubule associated protein 1 light chain 3 beta)
- EIF1 (eukaryotic translation initiation factor 1)
- NFIA (nuclear factor I A)
- ARID2 (AT-rich interaction domain 2)
- PRRC2C (proline rich coiled-coil 2C)
- AFF4 (ALF transcription elongation factor 4)
